Organism: Homo sapiens
Source: Enrichr library LINCS L1000 Chem Pert
Set type: genes differentially expressed after treatment with a drug or compound
Resource: https://clue.io/

Up-regulated or higher (65):
- ABL1 (ABL proto-oncogene 1, non-receptor tyrosine kinase)
- ADAP1 (ArfGAP with dual PH domains 1)
- AJAP1 (adherens junctions associated protein 1)
- ALOX5AP (arachidonate 5-lipoxygenase activating protein)
- APMAP (adipocyte plasma membrane associated protein)
- ATP6V0A1 (ATPase H+ transporting V0 subunit a1)
- C2orf72 (chromosome 2 open reading frame 72)
- C6orf62 (chromosome 6 open reading frame 62)
- CBFA2T2 (CBFA2/RUNX1 partner transcriptional co-repressor 2)
- CBLL1 (Cbl proto-oncogene like 1)
- CCL5 (C-C motif chemokine ligand 5)
- CD320 (CD320 molecule)
- CD86 (CD86 molecule)
- CDC14B (cell division cycle 14B)
- CFAP45 (cilia and flagella associated protein 45)
- CLASP2 (cytoplasmic linker associated protein 2)
- CLCN4 (Cl-/H+ antiporter 4)
- CLCN7 (Cl-/H+ antiporter 7)
- CNPPD1 (cyclin Pas1/PHO80 domain containing 1)
- COPS7B (COP9 signalosome subunit 7B)
- COPS8 (COP9 signalosome subunit 8)
- CPSF7 (cleavage and polyadenylation specific factor 7)
- CSF2RA (colony stimulating factor 2 receptor subunit alpha)
- CTSE (cathepsin E)
- CYLD (CYLD lysine 63 deubiquitinase)
- CYP2E1 (cytochrome P450 family 2 subfamily E member 1)
- DCAF6 (DDB1 and CUL4 associated factor 6)
- DNAJC9 (DnaJ heat shock protein family (Hsp40) member C9)
- DSG2 (desmoglein 2)
- DUSP7 (dual specificity phosphatase 7)
- DYNLT3 (dynein light chain Tctex-type 3)
- EFR3B (EFR3 homolog B)
- EHMT1 (euchromatic histone lysine methyltransferase 1)
- ELP4 (elongator acetyltransferase complex subunit 4)
- ENPP1 (ectonucleotide pyrophosphatase/phosphodiesterase 1)
- EP400 (E1A binding protein p400)
- EPHX2 (epoxide hydrolase 2)
- ESR1 (estrogen receptor 1)
- FOXM1 (forkhead box M1)
- FRS2 (fibroblast growth factor receptor substrate 2)
- GCLC (glutamate-cysteine ligase catalytic subunit)
- GMFB (glia maturation factor beta)
- GMNN (geminin DNA replication inhibitor)
- GZMH (granzyme H)
- HTR5A (5-hydroxytryptamine receptor 5A)
- HUNK (hormonally up-regulated Neu-associated kinase)
- IGHM (immunoglobulin heavy constant mu)
- ITGB2 (integrin subunit beta 2)
- ITSN1 (intersectin 1)
- KBTBD11 (kelch repeat and BTB domain containing 11)
- KCND3 (potassium voltage-gated channel subfamily D member 3)
- KIAA0319L (KIAA0319 like)
- LOC440434
- LOC440792
- MYO1F (myosin IF)
- NAXD (NAD(P)HX dehydratase)
- NOP14-AS1 (NOP14 antisense RNA 1)
- NR0B1 (nuclear receptor subfamily 0 group B member 1)
- NR0B2 (nuclear receptor subfamily 0 group B member 2)
- P2RY2 (purinergic receptor P2Y2)
- PRPF18 (pre-mRNA processing factor 18)
- PTK2B (protein tyrosine kinase 2 beta)
- RBKS (ribokinase)
- STK39 (serine/threonine kinase 39)
- TBC1D9B (TBC1 domain family member 9B)

Down-regulated or lower (42):
ADSL, ALDH18A1, ARHGAP33, ARPP19, ATP2C1, ATXN7L1, B3GNT1, BCKDK, BCL10, CAPRIN2, CIB2, CLCNKB, CLDN7, CLTB, COL8A1, DHRS2, DNASE2, E2F4, EGFR, EHD1, EIF1AX, ERN1, GFPT1, GM2A, HBB,
HOXB8, HTR2C, HTR3A, KCTD5, LSM14A, MARS1, MRPS2, NPY, PRB1, PSMC6, PUM2, RAI14, REX1BD, RFC2, RRN3, SGF29, ZNF862

Gene list: CPC001 HA1E 24H-zuclopenthixol hydrochloride-10.0
